# BRD-K54972173

Organism: Homo sapiens
Source: Harmonizome dataset LINCS L1000 CMAP Chemical Perturbation Consensus Signatures
Set type: small molecule perturbation
Association: gene-small molecule associations by differential expression of gene following small molecule perturbation
Measurement: gene expression by L1000 assay

Increased expression (9):
ZNF682 NXPE3 CD1D OSGIN2 SLC5A12 HPS6 ARHGEF3 MILR1 RNF32

Decreased expression (13):
UBR7, IL3RA, MDM2, GGTLC2, NLGN3, GPC3, CNTN2, UNC5B, NHLH1, ADM2, EDA, RGSL1, ANKRD28
